CPC004 VCAP 6H-sertraline hydrochloride-10.0
Homo sapiens, Enrichr library LINCS L1000 Chem Pert

Set type: genes differentially expressed after treatment with a drug or compound
Resource: https://clue.io/

Up-regulated or higher (58):
- ABL1 (ABL proto-oncogene 1, non-receptor tyrosine kinase)
- ADCY9 (adenylate cyclase 9)
- ADH5 (alcohol dehydrogenase 5 (class III), chi polypeptide)
- ARHGAP28 (Rho GTPase activating protein 28)
- ARID1A (AT-rich interaction domain 1A)
- ASGR2 (asialoglycoprotein receptor 2)
- ASRGL1 (asparaginase and isoaspartyl peptidase 1)
- BATF (basic leucine zipper ATF-like transcription factor)
- BCAT1 (branched chain amino acid transaminase 1)
- CA12 (carbonic anhydrase 12)
- CACYBP (calcyclin binding protein)
- CBFA2T2 (CBFA2/RUNX1 partner transcriptional co-repressor 2)
- CCHCR1 (coiled-coil alpha-helical rod protein 1)
- CDC20 (cell division cycle 20)
- CDH2 (cadherin 2)
- CDHR1 (cadherin related family member 1)
- CDK2 (cyclin dependent kinase 2)
- CFAP45 (cilia and flagella associated protein 45)
- CHMP2B (charged multivesicular body protein 2B)
- CHRDL1 (chordin like 1)
- CIZ1 (CDKN1A interacting zinc finger protein 1)
- CLCN7 (Cl-/H+ antiporter 7)
- CLPX (caseinolytic mitochondrial matrix peptidase chaperone subunit X)
- CLTA (clathrin light chain A)
- COL1A1 (collagen type I alpha 1 chain)
- CPNE1 (copine 1)
- CRISP1 (cysteine rich secretory protein 1)
- CRK (CRK proto-oncogene, adaptor protein)
- CROCC (ciliary rootlet coiled-coil, rootletin)
- CRY2 (cryptochrome circadian regulator 2)
- CYB5B (cytochrome b5 type B)
- DLGAP1 (DLG associated protein 1)
- DNAH9 (dynein axonemal heavy chain 9)
- DNAJC9 (DnaJ heat shock protein family (Hsp40) member C9)
- DPT (dermatopontin)
- DSG2 (desmoglein 2)
- EP400 (E1A binding protein p400)
- EPPK1 (epiplakin 1)
- GMNN (geminin DNA replication inhibitor)
- GNB5 (G protein subunit beta 5)
- GPR12 (G protein-coupled receptor 12)
- H4C4 (H4 clustered histone 4)
- IDH2 (isocitrate dehydrogenase (NADP(+)) 2)
- INTS3 (integrator complex subunit 3)
- ITFG1 (integrin alpha FG-GAP repeat containing 1)
- JUN (Jun proto-oncogene, AP-1 transcription factor subunit)
- LOXL1 (lysyl oxidase like 1)
- MELK (maternal embryonic leucine zipper kinase)
- MSH6 (mutS homolog 6)
- MTERF3 (mitochondrial transcription termination factor 3)
- NAXD (NAD(P)HX dehydratase)
- NET1 (neuroepithelial cell transforming 1)
- NIPSNAP1 (nipsnap homolog 1)
- NOTCH1 (notch receptor 1)
- NTRK2 (neurotrophic receptor tyrosine kinase 2)
- PTGER4 (prostaglandin E receptor 4)
- RPL39L (ribosomal protein L39 like)
- SPP1 (secreted phosphoprotein 1)

Down-regulated or lower (33):
- GRM4 (glutamate metabotropic receptor 4)
- METTL4 (methyltransferase 4, N6-adenosine)
- SLC25A13 (solute carrier family 25 member 13)
- ACLY (ATP citrate lyase)
- KIF18B (kinesin family member 18B)
- CNPPD1 (cyclin Pas1/PHO80 domain containing 1)
- WASHC3 (WASH complex subunit 3)
- SYNRG (synergin gamma)
- RPAP1 (RNA polymerase II associated protein 1)
- TBC1D1 (TBC1 domain family member 1)
- PTPN21 (protein tyrosine phosphatase non-receptor type 21)
- CYLD (CYLD lysine 63 deubiquitinase)
- ADCK2 (aarF domain containing kinase 2)
- ABHD6 (abhydrolase domain containing 6, acylglycerol lipase)
- TNFRSF11B (TNF receptor superfamily member 11b)
- TRPM3 (transient receptor potential cation channel subfamily M member 3)
- HSPG2 (heparan sulfate proteoglycan 2)
- CD86 (CD86 molecule)
- HOXB8 (homeobox B8)
- KCND3 (potassium voltage-gated channel subfamily D member 3)
- IL27RA (interleukin 27 receptor subunit alpha)
- DKFZP434A062 (uncharacterized LOC26102)
- TAF6 (TATA-box binding protein associated factor 6)
- PLIN3 (perilipin 3)
- NOC2L (NOC2 like nucleolar associated transcriptional repressor)
- NPPB (natriuretic peptide B)
- LOC100170939
- PAPPA2 (pappalysin 2)
- DTNA (dystrobrevin alpha)
- NRP2 (neuropilin 2)
- ITGB2 (integrin subunit beta 2)
- ITGA2 (integrin subunit alpha 2)
- CA5BP1 (carbonic anhydrase 5B pseudogene 1)
